CRCGN016_MCF10A.WT.HP_24H:B14
Homo sapiens, Harmonizome dataset Carcinogenome Chemical Perturbation Carcinogenicity Signatures

TCDD-dioxin 0.03 um perturbation at 24 h in MCF10A.WT.HP (Carcinogenome)

Set type: small molecule perturbation
Association: gene-small molecule perturbation associations by differential expression of gene following small molecule perturbation
Measurement: gene expression by L1000 assay

Increased expression (29):
AGR2, RRS1, TSEN2, TGFBR2, SNAP25, TIPARP, IL1B, TIAM1, DYRK3, NEFH, CAVIN2, GADD45A, EREG, CAB39, MLLT11, ASTN2, DCBLD2, CTNNAL1, EXOC2, TMEM164, BUB1B, CDC25B, UTRN, CASP2, TPM1,
ZBED2, ST3GAL5, ABCG2, IQSEC3

Decreased expression (34):
- PCCB (propionyl-CoA carboxylase subunit beta)
- KIF14 (kinesin family member 14)
- ATF5 (activating transcription factor 5)
- GNAS (GNAS complex locus)
- CLPX (caseinolytic mitochondrial matrix peptidase chaperone subunit X)
- POLR2I (RNA polymerase II subunit I)
- CIAPIN1 (cytokine induced apoptosis inhibitor 1)
- PPIC (peptidylprolyl isomerase C)
- ATP5F1E (ATP synthase F1 subunit epsilon)
- GDF15 (growth differentiation factor 15)
- JMJD6 (jumonji domain containing 6, arginine demethylase and lysine hydroxylase)
- LAP3 (leucine aminopeptidase 3)
- CDKN1B (cyclin dependent kinase inhibitor 1B)
- HAUS3 (HAUS augmin like complex subunit 3)
- ZNF281 (zinc finger protein 281)
- STXBP2 (syntaxin binding protein 2)
- RBM42 (RNA binding motif protein 42)
- AKR1D1 (aldo-keto reductase family 1 member D1)
- CLDN6 (claudin 6)
- NELFCD (negative elongation factor complex member C/D)
- CHST7 (carbohydrate sulfotransferase 7)
- CD70 (CD70 molecule)
- ATG9A (autophagy related 9A)
- USP2 (ubiquitin specific peptidase 2)
- DUSP14 (dual specificity phosphatase 14)
- SFXN3 (sideroflexin 3)
- TIMP1 (TIMP metallopeptidase inhibitor 1)
- SPIB (Spi-B transcription factor)
- COQ9 (coenzyme Q9)
- KLRC4-KLRK1 (KLRC4-KLRK1 readthrough)
- COX6A1 (cytochrome c oxidase subunit 6A1)
- HGFAC (HGF activator)
- TBCB (tubulin folding cofactor B)
- PLAAT3 (phospholipase A and acyltransferase 3)
